# Increased sensitivity to drug in NCI-H2171, EPZ015666 (GSK3235025) 0.5 µM

Organism: Homo sapiens
Source: BioGRID ORCS
Library: EpiC library (CRISPRn, knockout, Cas9)
Format: Pool, negative selection
Genes scored: 1118
Analysis: MoPAC
Hit criterion: Score.3 (FDR) < 0.2
Study: Gao G (2019), PMID 30916320

KO of the hit gene results in increased sensitivity to the potent and specific PRMT5 small molecule inhibitor (EPZ015666), suggesting the gene functions synergistically with PRMT5

Hits (8):
- PRMT5 (protein arginine methyltransferase 5): Z-score -4.46
- PPP4C (protein phosphatase 4 catalytic subunit): Z-score -4.36
- HDGFL2 (HDGF like 2): Z-score -3.89
- SMNDC1 (survival motor neuron domain containing 1): Z-score -3.64
- PRMT1 (protein arginine methyltransferase 1): Z-score -3.49
- WDR77 (WD repeat domain 77): Z-score -3.34
- INO80B (INO80 complex subunit B): Z-score -3.27
- SRSF3 (serine and arginine rich splicing factor 3): Z-score -3.1

Cells: NCI-H2171 (Lung Cancer Cell Line)
Setup: Drug Exposure, 18 Days, EPZ015666 (GSK3235025) 0.5 µM
Phenotype: response to chemicals
